Chronic Intermittent Ethanol Withdrawal GSE139408 1
Homo sapiens, Enrichr library RNAseq Automatic GEO Signatures Human

Study: GSE139408
Set type: genes differentially expressed between conditions of a GEO RNA-seq study

Up-regulated or higher (250):
ABC7-42404400C24.1, ADCK2, ADCYAP1R1, AGAP9, AJM1, AL513523.1, AL513523.2, AMOT, ANKRD27, ANKRD36BP2, ARID3C, ARMC12, ARRDC1, ARRDC3, ASPRV1, ATP6V1G2-DDX39B, B3GNT8, BAK1, BCL9L, BMERB1, BNIP1, C2orf72, CALCOCO2, CAMSAP3, CBX4,
CBX6, CCDC117, CCDC120, CCDC3, CCDC92B, CCM2L, CDHR3, CDIN1, CEBPB, CEP104, CEP164, CEP19, CFAP206, CFAP410, CH17-39B16.5, CHKA, CHLSN, CHST14, CICP22, CICP3, CILK1, CLDN15, CLTRN, CMTM4, CNOT6L,
CNR2, CPEB1, CREG1, CX3CL1, CYLD, DASS-161H22.6, DCAF10, DENND2B, DGAT2, DLX6, DNAJB1, DNAJB2, DQX1, DSTYK, DUS2, DUSP22, EDEM3, EFCAB3, EIF1B, EIF3CL, ELOVL3, ENTREP3, ESAM, ETNK1, ETV1,
FAM78A, FBXL14, FGFR1, FKBP14, FLYWCH1, FOXO4, FOXP4, FZD5, GAB1, GAL3ST4, GAS1, GCNT7, GIT1, GNB1L, GNRHR2P1, GPR137, GPR137B, GPRC5C, GPSM3, HECW2, HESX1, HFE, HFM1, HGFAC, HOXD9,
HSD3BP5, HSPA1B, ICAM3, IGFBP5, INSYN1, IRF2BPL, ITCH, ITPK1, ITPKB, ITPRIPL2, KBTBD11, KHNYN, KIF13A, KLHDC10, KLHL29, KRABD4, LAMB4, LDLRAD4, LINC02693, LRRTM2, LTB4R, LY6G5C, LZTS2, MAIP1, MALT1,
MAN1C1, MAP3K3, MAVS, MCFD2, METTL15, MFHAS1, MOCOS, MTCO1P25, MTND2P40, MYPOP, NCR3LG1, NFATC3, NOVA1, NPC1, NRTN, ODC1, OGA, P2RY11, PARD6G, PBX3, PCDHA14, PDE4B, PDE4D, PDSS2, PHGDH,
PLEKHG6, PLEKHO2, PLXNA1, PPP1R18, PPP2R5A, PRMT9, PRRT3, PSPH, PTCHD3P1, PTH1R, QRICH2, RAPGEF1, RASGEF1C, RBM20, RBM33, RDH13, REEP4, RITA1, RNF113A, RNF150, RNF26, RP1-27O5.3, RP11-343C2.11, RP11-415I12.2, RP11-561C5.4,
RP11-597D13.7, RPL23P2, RTN4RL2, SCARF2, SERINC5, SERTAD2, SESN3, SGPL1, SIK2, SIPA1L2, SIX6, SLC16A14, SLC16A9, SLC25A12, SLC2A10, SLC2A4RG, SLC35C1, SLC39A1, SLC43A2, SLC4A9, SLC66A2, SLC6A12, SLC6A9, SLC71A3P, SMG9,
SMPD1, SNAI1, SNTB2, SOCS5, SOCS7, SRXN1, STIMATE-MUSTN1, TBC1D10C, TCAP, TCEA3, TEKT4, TESK1, TLCD4, TM2D2, TMED7-TICAM2, TMEM165, TMEM200C, TMEM250, TMEM9, TMTC1, TRIM25, TRIM41, TRIM65, TRIM8, TRIM9,
TRPC1, TSPAN4, TSSK5P, TUFT1, TUNAR, TYSND1, UBTD1, UNC119, USP44, WFDC1, WNT6, ZBTB44, ZFYVE19, ZNF433, ZNF441, ZNF621, ZNF625, ZNF768, ZNF771, ZNF8-ERVK3-1, ZNF800, ZNF844, ZNF862, ZNRF3, ZSWIM5

Down-regulated or lower (250):
ARL3 RP3-461F17.3 CD47 ARLN NAA15 SAXO5 DTL ATG7 DGCR8 PSG2 DDX3X CDC6 EXOSC8 HP1BP3 PSIP1 MRPS14 CKMT1B VPS45 USP16 VPS52 LRRIQ3 MRTO4 HK2 TRA2A PPP1R11
CCNT2 CH17-431G21.1 UBQLN1 CD46 HSD17B4 DNAJC8 GTF2H4 CCDC192 HSPA9 CTC1 PARP6 ZBTB2 SART3 NAGK CCDC112 GINS2 CABP7 GPR179 TUBB PFDN4 SMC3 DPPA4 SQLE MAT2A ZNF576
EPM2AIP1 SREBF2 EMC4 PFKFB3 HNRNPH2 CCNH PPAT JMJD7 SNRPB2 TMEM237 PMF1 ASH2L FIS1 CYCS STAG2 SUMO3 SENP7 CCAR1 BCKDK YME1L1 BABAM2 PRP4K CSDE1 DDC MVB12A
RIC3 FBLIM1 NOP58 NASP EID1 CAMKV EFNB2 DHFR PDCL3 ADD3 ZEB2 SPAG5 KNTC1 BCLAF1 MED16 H2BC27P CACNA2D2 SLC1A6 HMGCS1 SP2 HARS1 WSB1 RAB11A PSPC1 OPA1
C21orf58 RABL3 AHI1 SUGP1 ABHD11 HSPA4 RP1-152L7.5 THRAP3 CYRIB HTRA2 PAICS HDHD2 PTMA UHRF1 BRD8 GNG2 CORO6 VPS53 SF3B1 HIF1A MPHOSPH10 THOC2 MEA1 LAX1 OGDH
CCDC61 UNC13D UBC TUBA1C SPHK2 RAD23A PNMA2 SWSAP1 MIX23 DDX42 SRSF6 DNAJA1 ALG13 RANBP1 PIH1D1 RNF126 THAP5 TUBA1A ZFP90 SRP72 MCM4 DZIP3 ARHGAP4 TRIM24 AC006987.4
RP11-424C20.2 SUPT16H SETD6 LSS TAMM41 SCD SRSF5 AQR PUM3 UCP2 BMS1 H2BC21 FAM162A ACTL6A ACLY MVD NOP56 ANP32E KLHL22 ACRBP IDI1 TRMT6 MSMO1 PNN SRSF2
RP11-166B2.1 SMC2 SHMT1 CTD-2116N17.1 LDHA ANP32A MCM10 USE1 SPATA17 LRAT PTRH2 GABPB1 CHAMP1 ZNG1B ACRV1 COG1 DHX9 ETFRF1 AC009336.19 TUBB4A DHRS4L1 DDX55 ACADM SLC20A1 NUDT15
MSX1 ATR PIANP GTPBP4 SMARCA1 EBP TSPYL4 CIP2A RSRC2 PRKY RP11-359E7.3 RP11-134F2.8 MLLT11 SRSF7 AKAP8 ENO2 GATD1 HMGCR PARP2 TRA2B GMEB2 IPO9 RP11-619A10.1 HNRNPU TBXAS1
SLC25A10 UBE2N AHCYL1 RWDD2B RTL1 NAALAD2 ST8SIA2 RP11-497H16.5 AGGF1P1 RPL7AP10 TSTD2 DDX11 CEP250 ZNF876P PRMT6 MYO1B CKLF-CMTM1 DNAAF4 YWHAE PPEF1 CPAP ZNF480 LUC7L SKA2 CLK1
